Gene set: Zileuton_CHP-212
Species: Homo sapiens
Database: Harmonizome dataset Tahoe Therapeutics Tahoe 100M Perturbation Atlas
Description: Zileuton perturbation in CHP-212 cell line (Tahoe Therapeutics)
Set type: drug perturbation
Association: gene-drug perturbation associations by differential expression of gene following drug perturbation
Measurement: gene expression by RNA-seq

Increased expression (100):
IGF2 AKAP12 PTPRD PLAT MEF2A FMN1 GBE1 GULP1 MAP1B NALF1 TRIO PDE3A ITPRID2 FNDC3B LIMCH1 MACF1 VMP1 THSD4 ANTXR1 ZBTB20 BCAS3 DPH6 SYT1 LGR5 PCBP3
ARHGAP9 BICD1 PITPNC1 ZFC3H1 RPTOR PTPRE LRFN5 CEMIP SOS1 SIK2 NRP1 MAP3K1 SLITRK6 DGKH PTEN SEPTIN9 SCN9A MYCN ATRNL1 DNM3 LIMS1 SMARCC1 SCG2 COL4A5 ANGPT1
NRG1 PSD3 IGFBP5 ENPP2 RUNX1 KLHL13 KLF7 PTPRK COL18A1 GPC5 DNMBP IFI16 PPFIBP1 ITGA1 SMYD3 DLG1 REV3L CAMK1D TENT5A ITGA2 RASGRF2 ASPH CTSB CDH10 WDR59
TPST1 UTY AFF3 GAPDH ST6GALNAC3 PCDH9 ANO6 PLEKHA5 LINGO2 MEIS2 PACS1 YEATS2 HIVEP2 KCNK1 NBEA AHR BPTF PDE4D SMAD3 GPC6 PPARG DCAF7 ATP2B4 SLC35F3 IMMP2L

Decreased expression (100):
PTMA, HSP90B1, LPIN1, HSPA5, VCL, HSP90AA1, TOP2A, RPL23, KDM3A, PPM1D, LMNA, TRIB2, P4HB, ZSWIM6, LSAMP, HMGB2, DDIT4, RPL38, SQSTM1, COL3A1, RPL19, RPS6, ACTG1, ENAH, KMT2E,
CENPF, QKI, TPT1, SCD, SSBP2, RAB1A, SPAG9, TRA2A, CCDC47, P4HA1, ARL6IP1, MED13, KIF5B, NIPBL, NAMPT, HNRNPH1, SOX9, EIF3A, RAD21, LCORL, ZNF292, RPS24, MDM2, HELZ, SEPTIN7,
NUCKS1, DHX9, WAC, ARID4B, RYBP, HDLBP, NAP1L1, RPLP1, RSRC2, MKLN1, DNAJC3, GPBP1, FRMD4A, PPP4R3A, RTN3, PPP1R15A, GARS1, EGR1, HERPUD1, SEC31A, HSPD1, SETD5, FOXK2, IFRD1, HSPH1,
RPS12, BTAF1, OGA, SUCO, RBPJ, NPR2, SF3B1, GNAS, YWHAE, CHD4, TPM1, INTS6, ARIH1, MORF4L2, MATR3, RIOK3, HMGB1, WSB1, RLF, CNOT1, MAP4, ST13, MMAB, CALM2, SF3B2
